Set: PPP2R2C
Species: Homo sapiens
Database: Harmonizome dataset LINCS L1000 CMAP CRISPR Knockout Consensus Signatures
Description: protein phosphatase 2, regulatory subunit B, gamma. The product of this gene belongs to the phosphatase 2 regulatory subunit B family. Protein phosphatase 2 is one of the four major Ser/Thr phosphatases, and it is implicated in the negative control of cell growth and division. It consists of a common heteromeric core enzyme, which is composed of a catalytic subunit and a constant regulatory subunit, that associates with a variety of regulatory subunits. The B regulatory subunit might modulate substrate selectivity and catalytic activity. This gene encodes a gamma isoform of the regulatory subunit B55 subfamily. Alternatively spliced transcript variants encoding different isoforms have been identified. [provided by RefSeq, Jul 2008] (NCBI Entrez Gene Database, 5522)
Link: https://ncbi.nlm.nih.gov/gene/5522
Set type: gene perturbation
Association: gene-gene associations by differential expression of gene A following perturbation of gene B
Measurement: gene expression by L1000 assay

Increased expression (250):
LCN2, JCHAIN, IFIT1, S100A8, S100A9, NIBAN1, CFB, PDZK1IP1, GREM1, S100P, SLPI, XIC, RSAD2, TSC22D3, RGS4, IFIT3, KLK10, CLC, IFI44L, IFI27, PITX3, FABP4, IL7R, IFITM1, KLF2,
TFPI2, S100A12, IFIT2, CASP10, CYP1B1, IFI6, SRGN, IFI44, TGFA, DEFA4, G0S2, ID1, ISG15, IGLL1, CXCL8, UCHL1, PPBP, NT5E, LY96, PHLDA1, CCL5, CST7, PFDN4, HERC6, NVL,
ADIRF, HBD, HBB, FIS1, QSOX1, MDK, CCL20, CITED2, CD58, C3, CDC42EP3, PIEZO1, RNASE3, CTSG, DNAJB9, CXCL10, AZU1, OAS3, PPDPF, IARS2, CRABP2, GIMAP4, MMP7, CD38, XAF1,
ADD3, DKK1, CXCL1, IFIT5, MX1, RPL36, ASS1, MSMO1, EIF5A, SUPV3L1, H2AC6, KRT23, CXCL11, TARP, LXN, LY6E, PRKAR2B, ASAP2, PRKCI, CLEC2B, TIMP3, CNIH4, PF4, CD74, ICAM2,
TRIB2, XCL1, VLDLR, RGCC, LGALS3BP, ELANE, PRTN3, BPI, TNS1, RAB5B, POU2AF1, MMP1, TM4SF1, DUOX2, SP110, MYBL1, ITGA4, TOB1, TENT5C, PLK2, VEGFA, CLEC11A, AMOTL2, ERLIN1, PYCARD,
LST1, SERPINE2, DEFB1, PDGFC, APOBEC3G, AGRN, HMGCS1, DEGS1, AQP3, MZB1, DYNLL1, ISG20, TNFAIP3, MMD, RIGI, C1orf54, MEIS2, CTNNAL1, LAPTM4B, TAC1, CSTA, LAMP2, ALCAM, FCGR3B, CD46,
IPO13, SERPINB2, CEACAM6, DDIT3, STAT1, PDZD8, TRIM22, GTPBP2, SPRR3, WDTC1, MSLN, AREG, OLFM4, GPRC5A, SCAND1, TTC9, OPTN, STK38, TSNAX, PRDX2, HMGA1, IL18RAP, DNAJA3, STC2, CYP51A1,
KCNJ15, INPP4B, CHMP5, ANXA3, IL1B, TMEM255A, ZNF512B, IGFBP6, TMEM63A, ZNF217, PHLDA3, IFRD1, MAL, OAS1, BEX1, PI3, RTP4, ZC3H12A, EPB41L1, BIRC3, MX2, ORAI3, ARMCX1, PTPRK, CSF2RB,
SVIL, BEX3, THBD, ECM1, CHAC1, TRIM8, KRT13, GUK1, RNF19B, MPO, FAM171A1, LDB2, MECOM, COMT, FBXO28, KLK11, SERPINI1, RGS5, TMEM140, KLK6, DLK1, MSL1, LGALS1, WARS1, IFIH1,
FKBP11, RHCG, DDX60, PPP1R1A, FBXW2, UROD, GNG11, SLC6A14, PTEN, PNMA8A, NDFIP1, LPAR1, RNF167, NID2, UQCR11, LYPD1, PTP4A1, AMH, KLRB1, GZMA, SFRP4, MCFD2, INAVA, NFIL3, STEAP1

Decreased expression (249):
AGR2, PCNA, RPS4Y1, ZNF589, MEF2C, TFF3, SFTPA2, ANOS1, MYBPC1, HPGD, MAGEA3, DRC9, SFTPB, CCL18, SELENOP, SLC27A2, SCGB1D2, F2RL1, ALDH1A1, IL1R1, SNRPB, FRS2, ANKRD10, MT1F, ACTG2,
IRF8, AMDHD2, FCGBP, IL17RB, MARCHF3, FUCA1, OXA1L, SCGB2A2, SPON1, CADM1, FABP7, FAM169A, APOD, ACKR3, GRB14, MAGEA12, SLC38A1, SLN, HSD17B11, DMD, SLC39A8, ADAM28, RNPS1, TOX3, IQGAP2,
EDNRB, TMEM176B, TUBB2A, LGALS4, SRC, CYCS, FAR2, TNC, U2AF1, PDK3, FKBP5, HS2ST1, MB, RELB, SFTPD, CD14, ANO1, CDH17, SLC1A1, MCM5, VSIG4, TCIM, TFF1, UGT2B17, CNR1,
BAALC, MYO5C, RAB4A, MFHAS1, CXCR4, DIO2, HNRNPD, SRSF1, GOLIM4, XPO7, GAB2, PRDX1, MAP7, CPS1, CENPE, PDZK1, RPL10, PSD3, H2AX, FZD5, MAPK6, GNAO1, RBM47, SOX4, UBE2S,
MAP2K6, ABCA6, PDLIM3, RGS13, NKX2-1, SPP1, DPY19L1, FMO5, MT1H, AGPAT5, CCL19, LMNB1, MAOB, GPC3, ATP1B3, EIF1AY, DKFZP586I1420, SATB2, KIF1B, NRCAM, COBL, HSD17B2, SLC26A3, PMP22, CDC20,
MARCO, CDH1, CCNB1, KDM5D, SFPQ, CP, PLA2G2A, DSG1, ARHGAP44, PLEKHB1, GSTA1, TPPP3, MT1E, ACTB, TUBB4B, MT1M, SYNM, ROR1, LOC730101, SFTPC, HEPH, HMGCS2, LGR4, GPM6A, SERPINF1,
DAPK1, CYP26B1, CYP3A5, PON3, ADAMTS5, CSRP3, MAN1A1, DDX39A, SCAMP1, CD1E, AQP4, PERP, TMEM45A, MSX1, PRMT1, RHOBTB3, AHI1, MUC2, HS3ST1, POSTN, S100A10, RBPJ, MAGEA1, DDX3Y, PFKP,
TCP1, SI, EZR, NOVA1, GINS2, ACTA1, CTSZ, MT1G, RASSF2, PRC1, GPR37, HEY1, SRSF7, HNRNPA2B1, ABR, ABCG1, CLU, CLCA1, COL3A1, DHRS2, GALNT12, EIF5, CYBA, PNN, COLEC12,
NAXD, GATA6, TMEM176A, CDC42, KIF20A, FBP1, TSPAN8, TCF4, SLC23A2, PPP1CA, ASRGL1, PPFIA1, DHFR, SH3BP4, SLC20A1, CXCL5, TMEM100, SNRPA, AP5M1, LRRC59, SMPDL3A, IKZF1, DYNC1LI2, WDR1, CORO1C,
VOPP1, ABCG2, EPHX2, PDE4DIP, ACTC1, PUF60, SERPINB9, MEP1A, GLA, SPARCL1, SLC16A1, BAD, LIMD1, PLA2G7, TMEM14A, NOP56, SRPX, NFATC1, IDH3A, ZNF207, ABCA1, FOXG1, MAN2A1, TYMS
